Organism: Homo sapiens
Source: Enrichr library Ligand Perturbations from GEO
Set type: genes differentially expressed after treatment with a ligand
Resource: http://www.ncbi.nlm.nih.gov/geo/

Up-regulated or higher (316):
A1CF, ABCC6P1, ABCE1, ACADM, ACSL1, ACSL3, ACSL4, ACSM2A, ACSS3, ACTG1, ACTN1, ACTR3, AFP, AGAP4, AGFG1, AHSG, AJUBA, ALB, APOA2, APOB, APOC1, APOH, ARHGEF12, ARL2BP, ARPC3,
ARSB, ASAH1, ATAD1, ATP1B1, ATP5F1C, ATP5MK, ATP5PO, ATP6V1E1, BCAS2, BCL2L1, BMPR1A, BNIP3, BRIX1, BZW1, C1orf115, C3, CCDC59, CCNG1, CD164, CDC27, CDC34, CDC6, CHCHD2, CKS2, CLDN1,
CLTC, CMIP, CMPK1, COQ10A, COX6A1, CPPED1, CRIM1, CS, CSE1L, CSNK1A1, CSNK1D, CST3, CTSA, DARS1, DDX17, DDX19B, DDX5, DHFR, DIO1, DLG1, DNAJA1, DNAJB11, DPM1, DPP4, ECHDC1,
EEF1A1, EHBP1, EIF1, EIF3K, EIF3L, EIF3M, EIF4G2, EIF5, ELOVL5, ENAH, EPAS1, ERG28, ERH, ERRFI1, FBXW2, FGA, FGB, FGG, FLNB, FNDC3B, FTL, FYN, GAPDH, GBE1, GDF15,
GK, GM2A, GSPT1, GSR, H1-4, H2AC4, H2BC14, H2BC7, H3C10, H3C2, HACD2, HADHB, HAMP, HECTD1, HEG1, HERPUD1, HGD, HIF1A, HLF, HMGCR, HMGCS1, HMMR, HNRNPA1P10, HNRNPA2B1, HNRNPK,
HSD17B12, HSPA8, IDI1, IGF2BP1, IL13RA1, IL6ST, IPO5, IPO7, ITIH2, KDELR2, KIF1C, KPNA2, KPNA3, KPNA6, KTN1, LAMP2, LEO1, LGALS8, LGR5, LMAN1, LOC100130331, LOC441259, LYZ, MALAT1, MAP4K3,
MAPK6, MARCHF7, MDM2, MLXIPL, MMADHC, MMD, MOB1A, MPC1, MPLKIP, MPV17L, MRPL39, MRPL47, MSL1, MSMO1, MYL6, NAE1, NAP1L1, NBPF11, NCOA4, NDUFAB1, NDUFB9, NIFK, NPC1, NPIPB3, NRIP1,
NSA2, NSDHL, NUP153, ORM1, ORM2, OXA1L, P4HA1, PAPOLA, PCBD1, PCBP1, PCNA, PCYOX1, PDIA3, PDIA3P1, PEBP1, PHACTR4, PLCXD1, PLRG1, PLXNB2, PPIA, PRDX3, PRDX5, PRKAR1A, PSMA4, PSMA5,
PSMA6, PSMB1, PSMB3, PSMB6, PSMC2, PSMD12, PTGES3, PTMA, PTPN11, PTPRF, PXDC1, QPRT, RAB10, RAB11FIP4, RAB18, RAB1A, RAB5IF, RAD21, RASGRF2, RASSF4, RBM39, RCAN3, RDX, RHPN2, RN7SL1,
RNF114, RPF2, RPL13A, RPL18, RPL23A, RPL30, RPL34, RPL35, RPL5, RPLP0, RPPH1, RPS11, RPS15A, RPS17, RPS20, RPS27, RPS6, RPS8, RRN3P2, RRN3P3, RSL1D1, RSPRY1, SAA4, SAT1, SC5D,
SCARNA7, SDAD1, SDC4, SEC23A, SELENOP, SELENOT, SEMA7A, SERPINB1, SERPIND1, SERPINE1, SF3A3, SF3B1, SGK2, SH3KBP1, SLC13A5, SLC16A6, SLC20A2, SLC23A2, SLC25A15, SLC35D1, SLC38A2, SLC38A3, SLIRP, SMC6, SMG1P3,
SMG1P7, SNORA73A, SNORD116-15, SNORD116-19, SNORD116-20, SNORD116-21, SNORD116-9, SNORD26, SNORD45A, SPRED2, SRP54, SSB, STAM, STIP1, STOM, SUB1, SUGT1, TIA1, TIMP3, TM9SF4, TMEM123, TMEM59, TMX1, TNFRSF1A, TOP2A,
TP53INP2, TUG1, UBB, UBC, UBD, UBP1, UGDH, UMPS, VDAC3, VMP1, YWHAE, YWHAZ, ZBTB38, ZFAND6, ZFR, ZNF765

Down-regulated or lower (284):
CTSD, TOX3, MORF4L1, PRNP, STARD7, TAF10, PRRC2A, CDIPT, STT3A, TMBIM1, SRSF4, H2AC20, DHCR7, HNRNPH1, ARHGAP18, MTHFD1, ALG3, SERPINA7, KRT18, ODC1, ACTR2, ARPC2, P4HB, RPS28, DSP,
SLC2A2, GPI, SNF8, SAE1, PPP2CA, DDOST, DCTN1, PRMT5, MRPS21, NME1-NME2, RPL35A, MARCKS, SLC7A2, QARS, TRIR, PGD, ARF3, MYC, PPP1CC, CTNNB1, NELFCD, HNRNPL, PGM1, PARK7, SPP1,
DAD1, H1-0, RPL38, BANF1, ALDH18A1, NSFL1C, GRN, FBL, CORO1C, RPN1, FAM120A2P, MXRA8, CARHSP1, EDF1, RNU1-28P, UQCRC2, GJA9-MYCBP, RN7SK, SPTBN1, COMT, SLC6A14, LAPTM4B, NUCLEOLIN, DHCR24, RNU5E-1,
DGAT1, CALM3, C11orf58, TARDBP, LOC100289656, UGT2B11, GLUL, CNIH4, PAPSS1, GTPBP4, RHOA, LTAP1, ZXDA, NGRN, IGDCC3, OGFR, KDELR1, IVNS1ABP, SCARNA17, TSPAN3, CES1, ACO1, NUDT4, SLC2A1, TMEM141,
NEU1, UBL5, ALYREF, MIXL1, RPS2, PHB1, PEG10, NACA, LIMK2, SERPINA3, TMEM45B, MED27, TUBG1, ABCD3, TCP1, RBBP7, FOLH1, PYGL, FOXO3B, EIF4H, SERP1, PHGDH, TM4SF1, RPL8, HSPA5,
KRT8, SLC25A6, SNORD33, TMEM214, ABCF1, AGT, CLPTM1L, SORD, ATP5F1A, ID3, EIF3B, HNRNPU, CTSB, SEPTIN2, PERP, SMPD4, MAP4K4, RPL21P28, GLUD1, ACTN4, SLC25A5, FABP1, RPS18, NUDT3, SRSF3,
SLC2A3, RALY, SP5, POLRMT, HSPD1, AKR7A2, UGT2B10, PYCR1, MT2A, CYB5B, MANF, ALDH1B1, ALDH1A1, NHERF1, RTCB, DNAJB1, ANP32A, LSM4, PSAP, FOXD4L4, RAB1B, NOTUM, HSPA1B, CFL1, SSR2,
TMEM14B, HNRNPA1P6, LRRC59, MGST2, CKS1B, MRPL41, NARS1, MAGED1, PLEKHB2, AP2S1, TM9SF3, MCM7, PCYT2, PTP4A1, APEH, MIS18A, PSMB4, IGF2BP3, RCC1L, SLC25A10, MARCKSL1, XRCC6, SEM1, PPIAL4G, HK2,
TLCD3A, PTPA, HNRNPR, ILF2, H4C3, RAB5C, RNA18S5, G3BP1, PSMA7, MDK, FLOT2, UQCRC1, PCMT1, CTNND1, MRFAP1, DUSP9, SLC1A4, FBXO44, SLC5A6, PLPP3, AMBP, TSLIG3A, SLC39A14, AAMP, SNORD13P3,
RPS14, LDHA, HNRNPM, INS-IGF2, RPS25, TMED2, GLDC, TJP2, ECH1, HSD17B2, HADHA, DDX1, POLDIP2, ANKRD1, MIR622, CIRBP, DCTPP1, CLIC1, LGALS3BP, PRKCSH, SRM, EFTUD2, EEF1G, PLK1, BSG,
RRP7BP, GNPAT, ACBD3, DDX41, SRP68, CD63, TXNIP, ENO1, TRMT112, RPS6KA3, TECR, AP2M1, SMG1P2, ELOB, LOC728138, MZT2A, ARL6IP1, CIAO2B, APEX1, SARAF, FASN, TMUB1, SEPHS2, JAG1, HNRNPH2,
TUBB4B, TGFBR3, TAF15, CCN2, MAPRE1, ERGIC3, XPO6, TUBB, PDIA6

Gene set: triiodothyronine (T3)_human_HepG2 cells_GDS3945_ligand:71
Study: GDS3945
